Organism: Homo sapiens
Source: DSigDB
Evidence: expression signature from Connectivity Map microarrays

Up in HL60 cells (1):
- LINC00273 (long independently transcribed non-coding RNA 273)

Compound: ranitidine
